# STK832240

Organism: Homo sapiens
Source: Harmonizome dataset DeepCoverMOA Drug Mechanisms of Action
Set type: drug perturbation
Association: gene-small molecule associations by differential expression of gene following small molecule perturbation
Measurement: protein expression by mass spectrometry

High expression (99):
- CBFA2T2 (CBFA2/RUNX1 partner transcriptional co-repressor 2)
- GREB1 (growth regulating estrogen receptor binding 1)
- IGFN1 (immunoglobulin like and fibronectin type III domain containing 1)
- MT-CO1 (mitochondrially encoded cytochrome c oxidase I)
- TET3 (tet methylcytosine dioxygenase 3)
- WDR20 (WD repeat domain 20)
- NOP10 (NOP10 ribonucleoprotein)
- B2M (beta-2-microglobulin)
- VCPKMT (valosin containing protein lysine methyltransferase)
- ANKRD18B (ankyrin repeat domain 18B)
- UBE2E2 (ubiquitin conjugating enzyme E2 E2)
- SCAND1 (SCAN domain containing 1)
- XBP1 (X-box binding protein 1)
- IQCE (IQ motif containing E)
- DIXDC1 (DIX domain containing 1)
- RNF19B (ring finger protein 19B)
- SET (SET nuclear proto-oncogene)
- ABCB1 (ATP binding cassette subfamily B member 1)
- CTNND2 (catenin delta 2)
- TRIM41 (tripartite motif containing 41)
- VMP1 (vacuole membrane protein 1)
- ERICH5 (glutamate rich 5)
- ATG101 (autophagy related 101)
- MIS18BP1 (MIS18 binding protein 1)
- USE1 (unconventional SNARE in the ER 1)
- TMC4 (transmembrane channel like 4)
- F13A1 (coagulation factor XIII A chain)
- HERC6 (HECT and RLD domain containing E3 ubiquitin protein ligase family member 6)
- SUMO2 (small ubiquitin like modifier 2)
- FKBP1A (FKBP prolyl isomerase 1A)
- FGF2 (fibroblast growth factor 2)
- IGSF8 (immunoglobulin superfamily member 8)
- NFE2L1 (NFE2 like bZIP transcription factor 1)
- FMNL1 (formin like 1)
- SYN1 (synapsin I)
- CCNE2 (cyclin E2)
- FAM124A (family with sequence similarity 124 member A)
- ZNF675 (zinc finger protein 675)
- MVK (mevalonate kinase)
- PTPRD (protein tyrosine phosphatase receptor type D)
- SLC3A2 (solute carrier family 3 member 2)
- LRP4 (LDL receptor related protein 4)
- NDUFAF6 (NADH:ubiquinone oxidoreductase complex assembly factor 6)
- VEZT (vezatin, adherens junctions transmembrane protein)
- CEP128 (centrosomal protein 128)
- PXDN (peroxidasin)
- REEP1 (receptor accessory protein 1)
- TMCC3 (transmembrane and coiled-coil domain family 3)
- HEXIM1 (HEXIM P-TEFb complex subunit 1)
- RPL3 (ribosomal protein L3)
- GSTA1 (glutathione S-transferase alpha 1)
- TCTN2 (tectonic family member 2)
- MADD (MAP kinase activating death domain)
- CHN1 (chimerin 1)
- C2CD3 (C2 domain containing 3 centriole elongation regulator)
- KLHL15 (kelch like family member 15)
- TANC2 (tetratricopeptide repeat, ankyrin repeat and coiled-coil containing 2)
- ZIC2 (Zic family zinc finger 2)
- PLD6 (phospholipase D family member 6)
- TREX1 (three prime repair exonuclease 1)
- PPP3CB (protein phosphatase 3 catalytic subunit beta)
- MRPL33 (mitochondrial ribosomal protein L33)
- PDLIM5 (PDZ and LIM domain 5)
- FICD (FIC domain protein adenylyltransferase)
- CBARP (CACN subunit beta associated regulatory protein)
- FKBP4 (FKBP prolyl isomerase 4)
- PRKX (protein kinase cAMP-dependent X-linked catalytic subunit)
- CDC25B (cell division cycle 25B)
- TSSC4 (tumor suppressing subtransferable candidate 4)
- CGNL1 (cingulin like 1)
- FAM135A (family with sequence similarity 135 member A)
- SMPD1 (sphingomyelin phosphodiesterase 1)
- CCND3 (cyclin D3)
- CRYBG2 (crystallin beta-gamma domain containing 2)
- ATG4B (autophagy related 4B cysteine peptidase)
- PCLAF (PCNA clamp associated factor)
- MYADM (myeloid associated differentiation marker)
- CSNK1G3 (casein kinase 1 gamma 3)
- ERN1 (endoplasmic reticulum to nucleus signaling 1)
- PRR5 (proline rich 5)
- PSPH (phosphoserine phosphatase)
- ZC3HAV1 (zinc finger CCCH-type containing, antiviral 1)
- CCDC110 (coiled-coil domain containing 110)
- DOCK4 (dedicator of cytokinesis 4)
- ETNK2 (ethanolamine kinase 2)
- CCNE1 (cyclin E1)
- RBMS1 (RNA binding motif single stranded interacting protein 1)
- REV3L (REV3 like, DNA directed polymerase zeta catalytic subunit)
- PARPBP (PARP1 binding protein)
- RNF5 (ring finger protein 5)
- DGKH (diacylglycerol kinase eta)
- IGFBP3 (insulin like growth factor binding protein 3)
- SLC61A1 (solute carrier family 61 member 1)
- ERVK3-1 (endogenous retrovirus group K3 member 1)
- GALNT4 (polypeptide N-acetylgalactosaminyltransferase 4)
- MCTP2 (multiple C2 and transmembrane domain containing 2)
- CDIPT (CDP-diacylglycerol--inositol 3-phosphatidyltransferase)
- MOB3A (MOB kinase activator 3A)
- NDUFA11 (NADH:ubiquinone oxidoreductase subunit A11)

Low expression (100):
- P3H2 (prolyl 3-hydroxylase 2)
- CNPY2 (canopy FGF signaling regulator 2)
- DTD2 (D-aminoacyl-tRNA deacylase 2)
- NF1 (neurofibromin 1)
- JDP2 (Jun dimerization protein 2)
- DYNC2LI1 (dynein cytoplasmic 2 light intermediate chain 1)
- CILP2 (cartilage intermediate layer protein 2)
- CASZ1 (castor zinc finger 1)
- ZNF142 (zinc finger protein 142)
- IRF5 (interferon regulatory factor 5)
- ICA1L (islet cell autoantigen 1 like)
- SPAG17 (sperm associated antigen 17)
- ZNF669 (zinc finger protein 669)
- NMU (neuromedin U)
- DDX60L (DExD/H-box 60 like)
- ELF4 (E74 like ETS transcription factor 4)
- GABPB2 (GA binding protein transcription factor subunit beta 2)
- TDG (thymine DNA glycosylase)
- ZNF91 (zinc finger protein 91)
- KIAA0753 (KIAA0753)
- UCK1 (uridine-cytidine kinase 1)
- FTL (ferritin light chain)
- PRX (periaxin)
- ENPP4 (ectonucleotide pyrophosphatase/phosphodiesterase 4)
- ABRACL (ABRA C-terminal like)
- RPL36A (ribosomal protein L36a)
- EIF4EBP2 (eukaryotic translation initiation factor 4E binding protein 2)
- PHF1 (PHD finger protein 1)
- RNF7 (ring finger protein 7)
- PREX1 (phosphatidylinositol-3,4,5-trisphosphate dependent Rac exchange factor 1)
- ATP6V1F (ATPase H+ transporting V1 subunit F)
- DUSP7 (dual specificity phosphatase 7)
- RBL2 (RB transcriptional corepressor like 2)
- FDFT1 (farnesyl-diphosphate farnesyltransferase 1)
- GTF2A1 (general transcription factor IIA subunit 1)
- SUPT7L (SPT7 like, STAGA complex subunit gamma)
- TMEM134 (transmembrane protein 134)
- KMT2C (lysine methyltransferase 2C)
- KLHDC10 (kelch domain containing 10)
- LMO4 (LIM domain only 4)
- ERMARD (ER membrane associated RNA degradation)
- FRMPD1 (FERM and PDZ domain containing 1)
- DEPTOR (DEP domain containing MTOR interacting protein)
- TTLL5 (tubulin tyrosine ligase like 5)
- BORA (BORA aurora kinase A activator)
- CD81 (CD81 molecule)
- PTK6 (protein tyrosine kinase 6)
- EPHX4 (epoxide hydrolase 4)
- ZNG1A (Zn regulated GTPase metalloprotein activator 1A)
- TBC1D22B (TBC1 domain family member 22B)
- RASSF1 (Ras association domain family member 1)
- FADS1 (fatty acid desaturase 1)
- ZNF22 (zinc finger protein 22)
- TADA2A (transcriptional adaptor 2A)
- MT1L (metallothionein 1L (pseudogene))
- SLC30A3 (solute carrier family 30 member 3)
- WWOX (WW domain containing oxidoreductase)
- COQ7 (coenzyme Q7, hydroxylase)
- SERINC5 (serine incorporator 5)
- NDFIP1 (Nedd4 family interacting protein 1)
- COX11 (cytochrome c oxidase copper chaperone COX11)
- TSPAN31 (tetraspanin 31)
- S100A2 (S100 calcium binding protein A2)
- SOX13 (SRY-box transcription factor 13)
- H2AC18 (H2A clustered histone 18)
- ADM (adrenomedullin)
- ACTBL2 (actin beta like 2)
- MFSD6 (major facilitator superfamily domain containing 6)
- ABCD1 (ATP binding cassette subfamily D member 1)
- DHRS2 (dehydrogenase/reductase 2)
- CPE (carboxypeptidase E)
- RPP21 (ribonuclease P subunit p21)
- RTN4R (reticulon 4 receptor)
- ABTB2 (ankyrin repeat and BTB domain containing 2)
- CRADD (CARD and death domain containing adaptor protein)
- PAH (phenylalanine hydroxylase)
- ASAP3 (ArfGAP with SH3 domain, ankyrin repeat and PH domain 3)
- TFPI (tissue factor pathway inhibitor)
- CDKN1B (cyclin dependent kinase inhibitor 1B)
- GNAZ (G protein subunit alpha z)
- COL14A1 (collagen type XIV alpha 1 chain)
- SLC17A5 (solute carrier family 17 member 5)
- MAGEB1 (MAGE family member B1)
- FUNDC1 (FUN14 domain containing 1)
- PIWIL2 (piwi like RNA-mediated gene silencing 2)
- PLEKHN1 (pleckstrin homology domain containing N1)
- GLRX5 (glutaredoxin 5)
- COMMD8 (COMM domain containing 8)
- IER3IP1 (immediate early response 3 interacting protein 1)
- APOBEC3F (apolipoprotein B mRNA editing enzyme catalytic subunit 3F)
- MSH5 (mutS homolog 5)
- R3HDM2 (R3H domain containing 2)
- PHLPP2 (PH domain and leucine rich repeat protein phosphatase 2)
- HMCN1 (hemicentin 1)
- ACTR3B (actin related protein 3B)
- OGDHL (oxoglutarate dehydrogenase L)
- ELF3 (E74 like ETS transcription factor 3)
- DENND2D (DENN domain containing 2D)
- C1orf122 (chromosome 1 open reading frame 122)
- CASP10 (caspase 10)

Link: https://pubchem.ncbi.nlm.nih.gov/compound/135409477
